Organism: Homo sapiens
Source: Harmonizome dataset LINCS L1000 CMAP CRISPR Knockout Consensus Signatures
Set type: gene perturbation
Association: gene-gene associations by differential expression of gene A following perturbation of gene B
Measurement: gene expression by L1000 assay

Increased expression (249):
HOPX, NFATC3, ADO, HPGD, MYBL1, PTCH1, DDAH1, RAMP1, CD320, HMGB3, POSTN, FASN, LGR5, ADGRF5, DMD, TFF3, KIF20A, LGR4, AGR2, RRAGA, HS2ST1, FRZB, HERPUD1, TPSAB1, XIC,
GJA1, BRCA1, KANK2, PLCB3, NDUFB6, LSM5, NCAPD3, KIF18B, RBM6, RACGAP1, ESPL1, FOXM1, DYNLL1, TMEM158, HOXB6, PDGFRA, CHAC1, COL1A2, NUSAP1, CPB1, P4HB, ACSL5, BCHE, SFTPA2, TIMELESS,
CEACAM6, TESC, COL6A2, MARCKSL1, CBX1, AKT1, PMP22, COL5A2, NPC1, DPYSL3, FGFR3, SLCO4A1, FZD5, MKNK1, COL3A1, AKR7A2, PRC1, SCGB1D2, SCD, FBLN1, PRKDC, CHD1L, CHN1, ZBTB20, OIP5,
A2M, SPRED2, SERPINA1, HEPH, KRT2, SFTPB, MCM3, MYH11, PNN, MSANTD2, MELK, CIT, EGR2, MOXD1, MMP2, SEPTIN10, LUM, GTSE1, ADCY1, IL17RB, LMNB2, ASPN, TIMP3, ZWINT, CPA3,
AURKB, ARHGEF40, SPEN, NTS, SPINK1, HNRNPA3, FAM3C, NPTX1, TOP2A, ID2, FBXO5, FANCG, CCND2, GGCT, ACO1, PAPSS1, SMC1A, PMS1, FGFR1, PSAT1, CCNL2, ASPM, RERE, AVL9, RBBP8,
LPCAT1, PAFAH1B1, LMO3, TACC3, KIF15, CHKB, CTNNAL1, CDC20, SGSM2, C4BPA, IPO9, TROAP, DNA2, BTBD3, COL15A1, DBF4, RALB, PRDX2, CDC25B, PCNA, PLCXD1, NINL, CEP55, NEIL3, OTUD3,
RPA1, PTGER3, SPC25, KIF23, CDC42EP3, SPARCL1, H2AX, AKR7A3, FSTL1, NELL1, E2F8, PRRC2A, FEN1, CENPF, LBR, CA9, MTARC1, COLEC12, DEFA5, DKFZP586I1420, MLPH, RCAN2, FUBP1, CLTA, RAB25,
TSC2, EDRF1, SLC37A4, ITM2A, LUC7L3, DLG5, MICALL2, CDK2, ABHD2, TMEM106C, RPL10, SPON2, CHI3L1, SRSF7, RPS6KA5, DPY19L1, DUSP2, NSD2, GPM6A, SERPINA4, SKP2, HELLS, DNMT1, DDX46, MCM5,
CCNF, ANP32E, KRT1, NDC80, DDX11, NEMP1, GSE1, THAP12, SLC38A10, PRP4K, PDGFC, BEX1, TSPAN12, AADAC, DMBT1, RGL2, TMSB15A, NBEAL2, NCKAP1, SPAG5, TMX4, HDHD5, NUP210, PAXIP1, DENND4B,
CD209, HMGB2, SCD5, TARDBP, CAPN15, ABCC3, PLA1A, CYTL1, HLA-DPA1, KIF14, CDCA8, ELOVL5, TM7SF2, COXFA4, ICMT, FOCAD, SLC35E2B, PMEL, CALD1, PDZRN3, MERTK, MPRIP, EML3, IGHMBP2

Decreased expression (249):
HSPB1, CXCL8, TNFAIP3, IFITM1, S100A8, ISG20, IFIT1, MT1X, HMGCS1, LCN2, CRYAB, TRIM22, CDKN1A, IFITM3, ZNF91, CFB, IFIT3, TNFSF10, IFITM2, BAX, IFI27, ATF3, MVP, MX1, IFI44L,
TNIP1, HERC6, UBE2L6, XPO7, TIMM22, GPRC5A, KYNU, ISG15, ASS1, KLF6, KRT7, POLDIP2, AKAP12, TSPAN31, CSGALNACT1, S100A9, EIF5A, MT1F, DEFB1, SAT1, HMOX1, BEX4, SGCE, CTSS, F2RL1,
PPP1R15A, TNFRSF10B, SP110, SOCS2, RETREG1, INHBA, MT1E, CCL20, COPS7A, CRABP2, BST2, DLST, YPEL5, MAL, SELL, SLC44A4, ZBED2, COG7, IL6ST, NFKBIA, HSPA1A, LY96, VAMP8, PLAUR, GALNT14,
KRT14, CDC42, ALDH7A1, BAMBI, KLF9, FOSB, MT1G, SLPI, ACP5, ARHGEF3, MLF1, CLDN8, PTGES, IL15, TPM4, SOD2, KRT23, SP100, IL7R, ADAMTS1, GPX1, LGALS13, MT1HL1, IFI6, MT2A,
CRABP1, AP1S1, OPTN, ZMAT3, SERPINB2, TSPAN1, FHIT, H1-0, ARMCX2, PEG10, PARP12, RSAD2, CD27, BIK, STON1, IER3, IFI44, LEPROT, PLK2, CLCA2, SERPINB1, SINHCAF, RCAN1, BMP2, SLC7A11,
AK4, IRF9, PROM1, RSL1D1, KLK10, GNPTAB, MT1H, AIM2, ASCL1, CRK, MAFF, GSTP1, KLF2, BTG2, RTP4, P4HA2, PSMB8, EFNA1, CCN2, AOX1, PSAP, HIGD2A, RALA, RGS10, KLF7,
OAS2, TM4SF1, LAMP3, ARPC1B, RIPK2, CXCL10, LXN, TIMP4, MMP7, RNF167, CALB1, FLT3, RIPOR2, ROBO1, PTHLH, ABLIM1, SLC2A10, FAM171A1, INPP4B, PIK3IP1, IFI35, IFIH1, HERC5, BAG3, ATP6V0B,
RAB11FIP1, SSBP2, PDGFRL, CXCL1, RABAC1, ELK3, CLCA4, DEPP1, FXYD5, GBP2, KDELR3, MCL1, AREG, DNAJB1, IFIT5, WDR7, EDN3, TBC1D9, TFPI2, POLR2I, AKIRIN1, STAT1, THEMIS2, TAF10, HTRA1,
LAMC2, FAM107A, RRAS, JUNB, GOLT1B, PHLDA2, FTH1, IRF1, SERINC3, LIMK2, PBXIP1, BMERB1, TMED9, TGFA, LGALS3BP, KLHL24, LITAF, ANXA3, MX2, CAVIN3, IFI16, THBD, PXDN, CSTA, KRT17,
NFIL3, C1orf54, PPP2R2A, MSMO1, CD74, NOP16, F3, TNNT1, SULT1A1, SH3TC1, NAB1, IRF7, ETHE1, DUSP4, FIS1, YWHAZ, ALCAM, SLC17A5, CTTN, ARMCX1, UBA7, PDZK1IP1, VWA5A, SUGCT

Gene set: CSF2RA
colony stimulating factor 2 receptor, alpha, low-affinity (granulocyte-macrophage). The protein encoded by this gene is the alpha subunit of the heterodimeric receptor for colony stimulating factor 2, a cytokine which controls the production, differentiation, and function of granulocytes and macrophages. The encoded protein is a member of the cytokine family of receptors. This gene is found in the pseudoautosomal region (PAR) of the X and Y chromosomes. Multiple transcript variants encoding different isoforms have been found for this gene, with some of the isoforms being membrane-bound and others being soluble. [provided by RefSeq, Jul 2008] (NCBI Entrez Gene Database, 1438)
Link: https://ncbi.nlm.nih.gov/gene/1438
